Organism: Homo sapiens
Source: Enrichr library LINCS L1000 CRISPR KO Consensus Sigs
Set type: genes differentially expressed after knockdown, knockout, mutation or overexpression of the named gene
Resource: https://maayanlab.cloud/sigcom-lincs/#/Download

Up-regulated or higher (244):
HLF, PDGFC, CNN1, C1RL, CPVL, SMTN, SERPINA3, CRISP3, APOC3, SELL, SERPIND1, AFP, SLC12A1, SRGN, SLC33A1, ALCAM, IGFBP5, APOB, FAXDC2, KRT14, TFPI, TMEM38B, EFR3A, SHLD2, ALDH5A1,
CRIPT, RRAGD, CXCL6, ZFP36L2, SERPINA6, PCSK1N, COL6A2, FAM162A, ANXA6, TM4SF1, MRTFB, MAT2B, EMP2, SERPINC1, BMI1, RHCG, PRKCA, AGT, SPRR1B, MAPK6, KRT16, IGFBP1, SULT2A1, AMMECR1, PTPRZ1,
LEPR, PDZRN3, PPP1R12A, PIP4K2A, GATM, PRUNE2, PRKCQ, SLC25A1, APOA2, BPGM, RPS5, AMDHD2, PODXL, KRT15, ODAM, EYA2, MSX1, ATXN1, NEDD4, TPTE, POLE2, USP18, MDK, FGB, SORD,
PRR16, ANKRD46, UGT2B28, MAGEA6, DEFB1, ALDH1A2, GABRP, WNT5A, MAGEA12, S100A7, AKR1B10, CALML5, MAGEA1, GPM6B, NES, VWA8, IFI27, KRT5, C1R, MATN2, CLDN10, COPS2, SCN3A, HS2ST1, SERPINB4,
IL13RA2, PROM1, SERPINI1, SNCAIP, GSTA4, LMO4, PDLIM4, PLCB1, IL1RAP, CH25H, NID1, MAP2K6, PLAT, ADPRM, NXT2, RAP2C, PCOLCE2, GPX7, CCDC59, HERC5, RAMP1, PWP1, LAMC2, DIPK1A, TTR,
SCRG1, APOA1, SNAP23, QPRT, BBOF1, TM4SF4, CXCL14, LY6D, MEIS1, SLC39A4, ESR1, SERPINB3, SH3YL1, PDLIM1, ADRB2, ECI2, CRYL1, TMEM14A, PSMD10, COG2, USP11, AMZ2, KRT6B, PDGFRA, PLPPR1,
CETN2, AKAP7, APOM, SPRR3, SIX2, KRT6A, TM2D3, PRAME, SCML1, CCDC47, DIO1, VBP1, KLK11, MAGEA3, LAGE3, LYPD3, HMGCS2, GEM, ENO2, KRT13, RADX, PSCA, TSNAX, S100A2, ITGB4,
GGH, FMO5, LTBP1, TMOD1, PKIA, SEC24A, PI3, PIR, DMD, SUB1, IL17RB, LEF1, NMI, CD59, PEX2, MTTP, PLK1, RGS2, SLC47A1, VAMP7, R3HDM4, KRT1, BCHE, PITPNC1, NCOA1,
SERPINA1, RBM34, BCAS3, ANO1, AQP3, CHST11, IFIT1, ERGIC2, F12, GGPS1, NDN, VCAM1, E2F2, CYP3A5, EFCAB11, GYPC, TYRP1, CA12, COPS7A, IGFBP2, GYG1, CYP3A4, GRIA2, GNAS, ALDOB,
RCAN1, KYNU, PTX3, MAGEB2, BAALC, DIMT1, SPRR2B, FKBP11, CHPT1, ADI1, PAH, JCHAIN, RAB29, DNAJB9, PENK, BRINP3, LDB2, SPINK5, SPRR1A

Down-regulated or lower (244):
ABCA8, ENPP1, PLA2G2A, PLAAT3, TKT, DIP2A, VPS16, ALOX5, BASP1, COL11A1, TMC5, NBPF10, ADGRG2, CRIM1, NFKBIE, ADIPOQ, TSPAN15, FPR3, HSPA6, FBXW12, MTUS1, SPINT2, COMP, MUC2, NASP,
EXOSC10, CPE, HYOU1, PDPK1, MS4A1, PANK2, F3, EZR, DDX21, ZNF91, NR4A2, ESYT1, CYP4B1, IRF8, THBS1, LAT2, KIF1A, OPHN1, CPM, DDRGK1, PPP1R9A, MCM4, AMIGO2, HMGCS1, SEMA6A,
HAUS2, HBEGF, ATP1A2, DSE, ZNF395, IRS2, POLR1B, KRT20, KAZN, CYP51A1, ACSL1, ITGAM, NSFL1C, ME3, CTBP2, RARRES1, CD52, MBOAT7, ESF1, ELOVL5, BCAT2, PTPRA, NKX2-1, TUFT1, MNDA,
PLCB4, NXT1, DHCR24, SIRPA, AMOTL2, NPIPB3, ADAP2, SLC6A3, GJA1, TMEM230, NIT1, CALCA, ADGRF5, USP22, C3, SEC23B, SOX4, TFPI2, CEACAM6, MEF2C, UNC13B, TOX3, AREG, NEFH, BTBD3,
PELI1, PNN, LMO3, SCD5, COL10A1, ITPA, ADAM9, KCTD14, VAMP1, ZNF160, AUTS2, CCNL2, CDH1, CYBB, RCBTB2, DTX4, SNX5, ANOS1, FILIP1L, CXCL9, TBC1D9, TYMS, FRMD4B, CELF2, MMP2,
CASP10, CAMP, ZNF721, CITED2, MTF2, CSNK2A1, TOB2, WSB1, ARHGAP29, MMP9, GPX1, RNF24, SCD, MLXIP, DHDDS, FN1, SC5D, DAPK1, NRIP3, DCLK1, TCP1, CDS1, MICAL2, QSOX1, RRBP1,
CDS2, CNTNAP2, TAGLN, STK39, ARNT2, CDH17, DNAJA3, PIP, ABCC1, FBN2, HLA-DQA1, MAP7, MCM7, CNNM4, MAP7D1, CX3CR1, CPB1, RIN2, ZBTB18, ZBTB20, PXDN, ECHDC3, AQP8, PHACTR2, RAB11FIP1,
CILP, G0S2, ENC1, PLXNC1, EIF5A, ZNF611, LST1, DOCK9, PRKAR2B, ST6GALNAC5, IFNGR1, BHLHE41, NNMT, ANKRD11, MALL, PCDH9, STX3, S100A8, HOXD1, SNRPB2, IDH3B, ATP8B1, PRR11, DACH1, RGS16,
RNASE1, SIK1, PTPRE, DEFA4, MAVS, MS4A12, AGR2, CCND2, OLFML2A, KIF16B, CD36, KRT18, FIS1, NVL, EREG, ELANE, PLIN1, OLR1, RBCK1, KIAA0930, CD22, PFKFB3, TTC39A, NUCLEOLIN, SNRPB,
IER5, DGKD, LIMCH1, MAP2K7, TRIM36, ANXA3, DHCR7, NID2, RASSF2, NFE2L3, NOP56, APMAP, PDIA4, FNBP1L, CLIC5, PCNA, CTSS, BSPRY, PLK2

Gene set: OVOL2
